Gene set: BRD-A36275421_2-[(chloroacetyl)(3-chloro-4-methoxyphenyl)amino]-N-(2-phenylethyl)-2-thien-2-ylacetamide_VCAP_6.0_h_10.0_um
Species: Homo sapiens
Database: Harmonizome dataset LINCS L1000 CMAP Signatures of Differentially Expressed Genes for Small Molecules
Set type: small molecule perturbation
Association: gene-small molecule associations by differential expression of gene following small molecule perturbation
Measurement: gene expression by L1000 assay

Increased expression (78):
CLDN10, HSPA2, TXNRD1, CEMIP2, CSRP1, DNAJB4, ATF3, DDIT3, DNAJB1, SQLE, CDKN1A, SEL1L3, JUNB, FOXO3, TSC22D3, COMP, INSIG1, FILIP1L, MMP10, HSPB8, FOS, SCD, DOK5, JUN, HSPA1A,
HLA-DQA1, HSPH1, HSPA6, PXDN, SLC38A1, IER5, CEMIP, KLF2, 1060P11.3, LRRC15, FOSB, CEBPB, DDIT4, HSP90AB1, DUSP1, DHCR7, SLC7A7, KLHL24, TUBB2A, DEPP1, FDFT1, MTHFD2, GALNT6, HSPD1, MSMO1,
HMGCS1, CACYBP, CYP1A1, GAS6, PPP1R15A, SERPINH1, CD55, CTSZ, LDLR, P4HA2, HMOX1, JUND, TSPAN8, HSPA8, SLC7A11, HSPE1, XIST, BGN, CD163, FTH1, BAG3, ZFP36, BTG1, INHBA, ADM,
FDPS, TUBB2B, GADD45B

Decreased expression (40):
NPY PLAAT4 IGFBP6 LGALS3BP COL4A5 CD24 DAG1 PTTG1 LAMB1 TARP ARL6IP5 GLRX CHERP GABRP PCNA MYC PSMB8 SERPINE2 ACSL1 ADCY1 GPER1 KIF20A POLR2L OXTR ATMIN
ALDH1A3 HCP5 SLPI SRPX RARRES1 HLA-F APOD CCNA2 KMO PRKCD B3GNT1 RBM47 CBR3 CDC20 CXCL14
